PD-0332991
Homo sapiens, PTMsigDB

Category: sites that change under a drug in P100 assays

Proteins with sites that go up (40):
- AFAP1L1 (actin filament associated protein 1 like 1): S745 up
- AJUBA (ajuba LIM protein): S263 up
- ARHGAP35 (Rho GTPase activating protein 35): S1179 up
- CARHSP1 (calcium regulated heat stable protein 1): S30 up
- CNOT12 (CCR4-NOT transcription complex subunit 12): S1545 up
- CSNK2B (casein kinase 2 beta): S209 up
- DCAF1 (DDB1 and CUL4 associated factor 1): S255 up
- DPYSL2 (dihydropyrimidinase like 2): T509 up
- DSG2 (desmoglein 2): S680 up
- HERC2 (HECT and RLD domain containing E3 ubiquitin protein ligase 2): S2454 up
- HMCES (5-hydroxymethylcytosine binding, ES cell specific): S295 up
- LRRC47 (leucine rich repeat containing 47): S431 up
- MAPK3 (mitogen-activated protein kinase 3): Y204 up
- MCM7 (minichromosome maintenance complex component 7): S365 up
- MISP (mitotic spindle positioning): S394 up
- MTSS2 (MTSS I-BAR domain containing 2): S274 up
- NOLC1 (nucleolar and coiled-body phosphoprotein 1): S538 up; S698 up
- NUP107 (nucleoporin 107): S86 up
- NUP93 (nucleoporin 93): T766 up
- PHLDB1 (pleckstrin homology like domain family B member 1): S461 up
- PLEKHO2 (pleckstrin homology domain containing O2): S390 up
- PPIG (peptidylprolyl isomerase G): S356 up
- PPP1R1B (protein phosphatase 1 regulatory inhibitor subunit 1B): S45 up
- RPL23A (ribosomal protein L23a): T42 up
- RPLP1 (ribosomal protein lateral stalk subunit P1): S104 up
- RSL1D1 (ribosomal L1 domain containing 1): S361 up
- SAMD4B (sterile alpha motif domain containing 4B): S592 up
- SLBP (stem-loop histone mRNA binding protein): T171 up
- SMARCA5 (SNF2 related chromatin remodeling ATPase 5): S116 up
- SRGAP2 (SLIT-ROBO Rho GTPase activating protein 2): S916 up
- TASOR (transcription activation suppressor): T921 up
- TFPT (TCF3 fusion partner): S249 up
- TK1 (thymidine kinase 1): S13 up
- TOP2B (DNA topoisomerase II beta): S1581 up
- TPD52L2 (TPD52 like 2): S166 up
- TRIO (trio Rho guanine nucleotide exchange factor): S2631 up
- UQCRC1 (ubiquinol-cytochrome c reductase core protein 1): S212 up
- ZC3H18 (zinc finger CCCH-type containing 18): T677 up; S868 up
- ZNF740 (zinc finger protein 740): S44 up
- ZRSR2 (zinc finger CCCH-type, RNA binding motif and serine/arginine rich 2): S384 up

Proteins with sites that go down (63):
- ADAR (adenosine deaminase RNA specific): S825 down
- PDAP1 (PDGFA associated protein 1): S178 down
- CASC3 (CASC3 exon junction complex subunit): S148 down
- TNS3 (tensin 3): T632 down
- NUMB (NUMB endocytic adaptor protein): S295 down
- GPS1 (G protein pathway suppressor 1): S474 down
- SON (SON DNA and RNA binding protein): S94 down
- TERF2 (telomeric repeat binding factor 2): S365 down
- LIMCH1 (LIM and calponin homology domains 1): S231 down
- S100A11 (S100 calcium binding protein A11): S5 down
- RRP15 (ribosomal RNA processing 15 homolog): T19 down
- CDK1 (cyclin dependent kinase 1): Y15 down
- MTCL1 (microtubule crosslinking factor 1): S263 down
- CTNNB1 (catenin beta 1): S552 down
- SMARCAL1 (SNF2 related chromatin remodeling annealing helicase 1): S112 down
- SAMD1 (sterile alpha motif domain containing 1): T107 down
- DNTTIP2 (deoxynucleotidyltransferase terminal interacting protein 2): S381 down
- RGPD3 (RANBP2 like and GRIP domain containing 3): T800 down
- HNRNPM (heterogeneous nuclear ribonucleoprotein M): S575 down
- PRMT2IP (PRMT2 interacting protein): S586 down
- RAP1GAP (RAP1 GTPase activating protein): S484 down
- MICAL3 (microtubule associated monooxygenase, calponin and LIM domain containing 3): T887 down
- IRF2BP2 (interferon regulatory factor 2 binding protein 2): S240 down
- CHD4 (chromodomain helicase DNA binding protein 4): S1535 down
- ZC3H12C (zinc finger CCCH-type containing 12C): S123 down
- ZNF638 (zinc finger protein 638): S1401 down
- KCNQ5 (potassium voltage-gated channel subfamily Q member 5): S457 down
- FOXK2 (forkhead box K2): S398 down
- LMNA (lamin A/C): S22 down
- PI4K2A (phosphatidylinositol 4-kinase type 2 alpha): S462 down
- NELFB (negative elongation factor complex member B): S557 down
- SPAG1 (sperm associated antigen 1): S418 down
- PPP1R8 (protein phosphatase 1 regulatory subunit 8): S199 down
- EIF4B (eukaryotic translation initiation factor 4B): S422 down
- ARAF (A-Raf proto-oncogene, serine/threonine kinase): S269 down
- F11R (F11 receptor): S284 down
- PCBP1 (poly(rC) binding protein 1): S264 down
- RRM2 (ribonucleotide reductase regulatory subunit M2): S20 down
- KIAA1191 (KIAA1191): S183 down
- AKT1S1 (AKT1 substrate 1): T246 down
- TPM2 (tropomyosin 2): S283 down
- HSPB1 (heat shock protein family B (small) member 1): S15 down
- AKIRIN2 (akirin 2): S21 down
- CHAMP1 (chromosome alignment maintaining phosphoprotein 1): S386 down
- CAVIN1 (caveolae associated protein 1): S167 down
- HDGFL2 (HDGF like 2): S454 down
- ZC3H13 (zinc finger CCCH-type containing 13): S1208 down
- RNF113A (ring finger protein 113A): S6 down
- RAB8A (RAB8A, member RAS oncogene family): S185 down
- OBI1 (ORC ubiquitin ligase 1): S210 down
- RBM15B (RNA binding motif protein 15B): S267 down
- POLR2A (RNA polymerase II subunit A): S1864 down
- CDK12 (cyclin dependent kinase 12): S685 down
- VIM (vimentin): S144 down
- MAP4 (microtubule associated protein 4): S806 down
- FLII (FLII actin remodeling protein): S436 down
- TDRP (testis development related protein): S173 down
- RRP36 (ribosomal RNA processing 36): S73 down
- DSN1 (DSN1 component of MIS12 kinetochore complex): S58 down
- RPS6 (ribosomal protein S6): S240 down
- NDRG1 (N-myc downstream regulated 1): S330 down
- SVIL (supervillin): S707 down
- TPM3 (tropomyosin 3): S284 down

Proteins with sites that go both ways (3):
- MARCKSL1 (MARCKS like 1): S36 up; S104 down
- SRRM2 (serine/arginine repetitive matrix 2): S1179 up; S2702 up; T2289 down
- IRS1 (insulin receptor substrate 1): S3 down; S1101 up
